Organism: Homo sapiens
Source: Enrichr library RNAseq Automatic GEO Signatures Human
Set type: genes differentially expressed between conditions of a GEO RNA-seq study

Up-regulated or higher (250):
ARL15, ZFP41, PPDPF, CELF2, MRPL33, DDI2, KCNIP4, AP1AR, AC096949.1, PRRC1, AL023875.1, PSMC1P1, PDLIM7, SYNJ2, RP11-321N4.5, TRAV39, PRKAR1B, FAM91A1, CTD-2514C3.1, CSPG5, ZNF71, WDFY4, RP11-124L9.1, SPATA6, HEBP1,
CTC-429P9.4, COG5, LAPTM4B, SPDYE10, PAX6, TYROBP, RAB5IF, RGPD5, SHLD1, SP3, TRAV19, CTD-3088G3.4, MAGEH1, RAB43P1, RP11-96O20.4, TNFRSF1B, METTL9, PTPRG, KCNK15, NARS1, VHL, UQCRFS1P1, SLCO4A1, AC011330.5, RP4-635E18.9,
PHLDB3, NUDT6, SACK1A, TRIM54, TGFB1, TMEM150C, RP11-466H18.1, GPRC5A, RPL13AP5, ASB14, CCDC116, FBRSL1, RP11-140L24.4, ANKRD30BL, LRRC32, RP11-641D5.1, EPN1, AC009133.22, RELL1, RP11-1280N14.3, MROH7, CNOT7, FXYD5, ANO7, CITED4,
KBTBD4, RP11-313P13.4, RP11-44F14.1, TGFBR3L, EMC6, CLPTM1, LRP1, CD48, SLC23A2, PLXNA4, MOCS1, HEMGN, DENND2C, ABLIM2, S100B, JUND, FAM222A, H2BC20P, C6orf132, RPL41P2, TMEM236, RNF26, NFATC2, RADIL, ABCC11,
RCE1, XPA, AP1M1, TTLL11, FOXP3, UPK2, FLT4, RP4-777O23.3, MT3, TLNRD1, RP11-178L8.4, ETV2, RP1-34B20.21, EEPD1, RP11-294C11.5, SEMA6C, IGHM, PEX11A, RCOR1, CD302, OXCT2P1, TNIP1, PTP4A2, AP3S1, GDPD1,
RNF11, CD33, H2AC8, ALG14, ADRA2B, NRN1, CAMK2B, UBIAD1, RBM15B, CLOCK, TMED7, CMC4, NCF1, ARB2BP, DOLK, BABAM2, ZDHHC12, AKR1C3, ISY1-RAB43, SRCAP, RP11-449H3.3, SNX8, PAQR5, PTGDR2, AMFR,
AC084219.2, MOCS3, RNF185, DNAAF4, TMEM38B, TMEM8B, TOR4A, SPECC1L-ADORA2A, ARF6, TMEM64, OR3A2, SLC9A1, IGF2BP2, KRT10, RARRES2, ZNF221, CCNF, DNAAF8, AC006116.27, TMEM191A, TBC1D13, KCNK12, DPY19L2P1, RPL14P1, OVCA2,
RP5-1000K24.2, SLC22A1, TRAV20, SYCE1L, ACOT2, TRAV38-1, TRAJ12, ATMIN, CFAP99, MRPS30, SERINC1, AC007325.4, ZDHHC5, ABHD14A-ACY1, AL023806.1, RP11-134F2.8, DHRS2, TVP23C-CDRT4, SETD1B, DCST1, ZNF420, CENPS-CORT, DDN, RP11-108O10.8, GCLC,
RP11-175P19.2, AGGF1, ITGAE, GPATCH1, SSH1, HNRNPA3P6, CXADR, ZNF416, MICE, PTPRN, CEMIP2, KIF26A, DIPK1A, SNTA1, AIF1L, CHRNA10, ASB6, LDLRAD3, ATP23, DND1P1, OGFRL1, ABHD6, CTD-3074O7.11, METTL23, TRAC,
KIAA2013, VANGL1, LRFN1, ARC, SAPCD2, ZNF706, TAF4B, UXS1, CTA-963H5.5, ADIPOR1, TAF5L, PIEZO2, CTSC, CAND2, ABC13-48559800H2.1, RP11-529K1.3, YDJC, FTL, PIGM, SPTY2D1, FCMR, HMGB1P5, VTI1B, ZNF579, BIVM-ERCC5

Down-regulated or lower (250):
CDRT4, CTD-2021A8.3, SLC24A4, RP11-153M7.3, RP11-762H8.2, SRPK3, ZNF709, ENAM, SMIM45, SHLD2P1, SLCO5A1, AC009060.1, PAN3, SUGT1P3, ZNF81, MYH7B, ZNG1F, L3MBTL1, TMPRSS4, AL513523.2, LDB3, ZFP62, TEX35, KCNJ14, RHEBL1,
ASGR1, RP11-195E2.2, TRIM6, SHISA2, PIGY, GCNT4, ZBED8, CDK5RAP3, SNX27, HIF3A, AL513523.1, NFASC, TSTD3P, BASP1, PIGBOS1, CCDC14, ACAN, SLC22A25, SRCIN1, RPS3AP26, SPDYA, TIMM8AP1, ARHGAP44, ATP6V1C2, MYOM3,
RP11-727A23.1, RP11-500M8.7, ASPHD1, CLNK, TRIM60P18, TRIM46, CHRNA6, ZNF625, C15orf62, LTN1, UBE2FP1, DNAI2, GNRH1, WWTR1, RFPL3S, LHFPL5, SELENOK, CFAP44, ELOVL7, UNC80, SECISBP2, RP11-73M18.2, TIGD4, RPL7P9, CABP7,
BATF3, ZNF311, EFCAB6, FCRL5, SUSD2, CDH3, RPL17-C18orf32, SLC16A4, LY75, HCG4P11, HNRNPA1P16, PPP1R14A, NOSTRIN, CTC-559E9.6, SIKE1, CEACAM19, DISP3, DDHD1, KLHDC9, RP11-15K19.2, CFAP91, SMG1P2, RP11-177C12.1, BRICD5, CCT6A3P,
H2AC20, ZNF638, TLR9, ALPK2, GTF2IP7, PTBP2, CDH12P2, MTMR7, DDR2, RNASE4, CYP4F3, RAB11FIP1P1, CHIC1, CLIC2, CRYGS, PRLR, CCN1, CCR3, DNAAF11, HSPA4L, HTN1, CLEC18A, SLFN13, MISFA, LIN7B,
LRRC74BNL, HERC2P9, RP11-1319K7.1, CFL2, RP11-697E2.6, CNBD2, ZBTB34, PCDHGB5, PRKAR2B, ODAD1, SENP3-EIF4A1, IMPG2, TMEM265, SLC6A20, ZNF138, MINAR1, CHADL, SAPCD1, RP11-444E17.6, BCO2, RP11-307N16.6, HSD17B2, CATSPERH, ARPIN, MYLK3,
RNFT2, METTL3, CLIP3, GNB3, NUPR1, ALDH2, PRIMPOL, KIF3A, PTGES3L-AARSD1, ELMOD3, ABCA5, CCDC150, GLYATL1, RPL23AP1, PDE5A, RP11-577H5.1, PROCA1, FAM182B, RHOQP1, AKAP6, RP4-539M6.19, PDGFRA, NBPF14, ZKSCAN8P1, TPD52L1,
CCDC136, TRIM74, CACNB4, SULT1A4, AP003419.11, BMAL1, RP11-33O4.2, EFCAB3, IGSF6, RP11-123K3.4, HMSD, MDM4, AC000367.1, SNX29P2, SMIM5, DPY19L4, EAF2, CDC20B, PRAM1, PLA2G4B, CH17-64J14.4, ARK2C, GHRL, IFNB1, RP11-110I1.5,
MYLK2, RGPD6, PIP5KL1, CLMP, RP5-1021I20.4, RP11-345P4.6, TGFB3, RP11-347C12.3, GRM6, PIGL, RMC1, NAP1L4P1, PEDS1-UBE2V1, BTBD8, PIANP, TGIF2-RAB5IF, DSTNP1, AC069282.6, SH3GL1P1, ZNF563, ZNF321P, CTAGE7P, RPL7AP6, GPR75, DENND5A,
MTCP1, ZNF121, SEPTIN14, SPRN, PLEKHD1, RP11-458D21.5, FAM27E3, LINC01347, GNRHR2, NPIPB6, PMFBP1, KRT18P34, CCDC13, POLG2, RP11-686D22.7, BLOC1S5-TXNDC5, SENP6, LRRC69, RGS17, IFT122, ANGPT2, ZNF726, FRA10AC1, CCNYL2, POU5F1

Gene set: Foxp3 Protects Premature Restimulation-Induced GSE138272 1
Study: GSE138272
